Organism: Homo sapiens
Source: Enrichr library LINCS L1000 Chem Pert
Set type: genes differentially expressed after treatment with a drug or compound
Resource: https://clue.io/

Up-regulated or higher (13):
ACOX3, AKT1, ALMS1, ATIC, BLK, CD33, CD7, CDKN2D, DNAJC16, HLA-DOA, PLCB3, RNF19A, STK10

Down-regulated or lower (8):
- BATF (basic leucine zipper ATF-like transcription factor)
- DSG2 (desmoglein 2)
- DYRK1B (dual specificity tyrosine phosphorylation regulated kinase 1B)
- HSPG2 (heparan sulfate proteoglycan 2)
- ITGB5 (integrin subunit beta 5)
- LMX1B (LIM homeobox transcription factor 1 beta)
- NAXD (NAD(P)HX dehydratase)
- PTMA (prothymosin alpha)

Gene set: CPC004 VCAP 24H-fipronil-10.0
